Organism: Homo sapiens
Source: KnockTF
Method: differential expression after knockdown or knockout of a transcription factor or cofactor; direction is not given

Most changed genes, in the source's order (500):
HTN1, CALB2, CDKN2B-AS1, IGFBP5, PCSK9, MECOM, CDCP1, ADAMTS14, PDE2A, TNFRSF1B, C7, MYH16, RTN1, RASA3, KRT13, TH, CDH16, LAIR2, EPHB1, NR4A2, WNT7B, SLC19A3, MYBPH, CHI3L1, PLP1,
MSRB3, KCNF1, PDK4, KLK6, MAML3, B3GNT7, PAEP, ITGA10, THBS2, SEMA3A, LAYN, PDE8B, PLXNA4, LYVE1, LTBP1, SYT13, SLC25A27, QPCT, MTMR11, ARAP3, TTC9, CDKN2B, DEFB1, PMEPA1, ARHGDIB,
GGT5, FGF9, PPP2R2B, AQP7P1, SIGLEC15, DPYSL3, SPINK1, SHROOM4, IGFL4, LOXL3, GPRC5A, PRF1, TSPAN5, VGF, CORO2B, MT1L, PCDH1, PLA2G2A, S100A3, PRR9, MYEOV, FRMD5, SYTL2, KCNQ5, CPA1,
ENTPD1, PRR5L, LILRA2, TACC1, CCND2, CTSE, MDFI, DMRTA1, BHLHE41, C1orf116, UPB1, GPR37, TBXA2R, UCA1, CACNG6, NGFR, BIRC7, ASB4, LCK, GDNF, FIBCD1, ZNF711, TRIM73, EID1, S1PR4,
BRSK1, P2RY6, KRT12, TMEM156, DLX3, CD3G, ADAM19, SLAMF9, KISS1, CCDC148, MYO3B, STC1, CD82, CMKLR1, HAS3, NTSR1, LIPG, CXCR4, CD3D, AXL, TSPAN1, IL11, CC2D2A, FUT7, CD52,
GPR55, ZCCHC12, LPAR5, PELI2, VNN1, ARSI, PPARGC1B, CSGALNACT1, LSP1, MAP3K12, ETS1, TIE1, ELF5, MFSD6, LEMD1, DRP2, FBXO32, NFATC4, AHNAK2, PLAU, SPARC, SEMA3C, DUSP5, LIPH, UBXN10,
NCKAP5, TGM5, BCL2A1, ARHGAP40, TFF1, KRT80, MUC13, CPA4, RAB3B, EREG, CD93, ADORA1, KIF1A, SULT1B1, FAM47E, ECSCR, SYT5, SPINT1, TRIB2, PAX6, TUBBP5, TGFB2, JAM3, HES5, SLC30A3,
ABLIM3, NPTX1, BATF, SLFN5, AGR2, ONECUT3, CCL20, THBS3, DMKN, TMSB4X, SALL4, PLA2G5, MFSD2A, SCN7A, LSAMP, SLC4A4, CTSO, TMEM232, RIBC1, OLAH, C11orf21, PRKD1, TPPP3, LAIR1, CYTH4,
EGR1, SHISA4, PPP1R1A, ESAM, CHI3L2, PLCH2, GAS7, GSTA1, CRABP2, GPR137B, BMP6, TNS4, RND3, VWA5A, ZSWIM4, AMPD3, BEAN1, USP44, CELA3A, LCE1E, INHBB, MRGPRX4, ATP10A, SCARA3, KCNMB4,
SGMS2, A4GALT, CYP3A5, RECK, DUSP4, FLRT3, SLC2A1, LOXL2, SERPINC1, LRIG1, FHAD1, GNG12, PLB1, B3GALT1, SLC4A3, ARAP2, CARD6, SPOCK1, CAMK2A, NHLRC1, BTN1A1, LZTS1, HSD17B3, MYOF, AMHR2,
EPSTI1, MAF, CSF3, CASS4, HCST, BIK, MLLT11, MICAL2, IL17B, RBP1, PDGFRB, MYO18B, CLDN14, LIM2, AKR1C2, PEAR1, MEIS3, EDN1, TFPI2, ZDHHC19, ACSBG1, TUBA4B, LRTM2, KRT15, VCAN,
CAPN2, PALLD, RSPH4A, ERP27, SLC12A3, LOX, NR5A2, SH3TC2, SPINT2, SLC35E4, RGS10, PDZK1IP1, CES1, CLIP4, TMIGD2, CDKN2A, SDC3, GRB10, AREG, STAMBPL1, IGFBP6, CD109, KIF17, GLIS1, ECM1,
SUMO1P3, IGFN1, KCNK3, UGT1A6, UCN2, MYH15, PRSS35, ATP6V0A4, ZNF862, IDI2-AS1, HMX2, TSPAN32, TMEM86A, MMP7, MMP20, JAG2, CYP2B6, SNORD83A, TIMP1, MT2A, DNAJC12, SLC30A10, ZG16B, EFHD1, PRSS30P,
NAV1, ZAP70, PAQR9, SESN3, CNIH3, COMP, ELOVL2, MAP2, TAGLN3, RASSF2, FRMD6, B4GALNT3, IGFBP2, PAK1, DCBLD2, SNORA23, OGFOD2, MMP17, CCBE1, GUCA2A, LAMB3, CCNO, CSMD3, HTRA1, KCNK13,
ALDH1A2, RLBP1, SNPH, SETD7, ZC3H12D, MYO15B, B3GNT3, TMC5, MSLN, TMEM17, CYP26B1, LY96, SNORD71, APCDD1, FGFR2, GIP, SERPINE2, RAB31, CLDN11, SLC15A1, SBK1, LEFTY2, TNS1, CA9, FCER1G,
KANK4, RBP2, ZFYVE28, EPO, DLX1, MASP1, TGFA, SYPL2, S100A2, PTPRN2, TSC22D3, CIDEC, MVP, ZAN, AMOT, MATN3, CRIPTO, EXTL1, SPOCD1, ADCY3, SCG2, ABLIM2, SULT1E1, PDE5A, SNORA13,
ZNF454, KCNH2, SRPX, GPR82, KLHL4, EGR3, ANK1, CD274, PRDM12, PNLIPRP1, PTPRJ, DOC2GP, SCN4B, KLRC2, DGKA, ZC3H11D, IGF1, GPR180, RNASE4, SLC8A3, DUOXA1, GABARAPL3, CCDC78, HERC2P4, LRRC36,
PRDM7, HES7, SLC5A10, FADS6, CDH26, KLKP1, NKG7, ITGA3, CYP2S1, MGAT5B, PGAM4, AP1M2, S100A6, AKAP6, PKIB, OSR1, METRNL, SOX4, SP140, VSIG2, ALDH1L1, ADAMTS7, ARNT2, IQSEC2, SCAND3,
HOXA10, RASSF6, NOX4, TMEM88, DNAH17, YPEL1, TTC24, CACNB3, DRC12, SETBP1, ATOH8, SRPX2, BGN, SYT11, CYP1A1, CRYAB, ABCA4, ABTB1, S100Z, AKAP3, TSPAN11, KRT7, WFDC3, SLC8A2, ADAMTS1,
BACE2, A1BG, BAMBI, FAM110B, AKAP12, S100A4, LFNG, MT1E, FAM110C, LETM2, LRRTM4, HUNK, ANKRD29, CYP2R1, AMOTL1, AGPAT4, OPHN1, MT1A, GBP2, SERPINB6, TTN, TPBG, PHYHIP, PKIA, NTN1

Perturbed factor: YY1 (DataSet_03_390)
